# LJP008 HCC515 24H-belinostat-0.37

Organism: Homo sapiens
Source: Enrichr library LINCS L1000 Chem Pert
Set type: genes differentially expressed after treatment with a drug or compound
Resource: https://clue.io/

Up-regulated or higher (75):
- ABHD2 (abhydrolase domain containing 2, acylglycerol lipase)
- AGT (angiotensinogen)
- ALDH1A2 (aldehyde dehydrogenase 1 family member A2)
- AP2B1 (adaptor related protein complex 2 subunit beta 1)
- ASPN (asporin)
- BEX1 (brain expressed X-linked 1)
- BEX3 (brain expressed X-linked 3)
- BGN (biglycan)
- BTG1 (BTG anti-proliferation factor 1)
- CD36 (CD36 molecule (CD36 blood group))
- CEACAM5 (CEA cell adhesion molecule 5)
- CES1 (carboxylesterase 1)
- COL13A1 (collagen type XIII alpha 1 chain)
- COMP (cartilage oligomeric matrix protein)
- CPD (carboxypeptidase D)
- CREM (cAMP responsive element modulator)
- DACH1 (dachshund family transcription factor 1)
- DDX17 (DEAD-box helicase 17)
- DHRS7 (dehydrogenase/reductase 7)
- ELOVL5 (ELOVL fatty acid elongase 5)
- ENC1 (ectodermal-neural cortex 1)
- EPHA3 (EPH receptor A3)
- EPHB2 (EPH receptor B2)
- FABP7 (fatty acid binding protein 7)
- FXYD3 (FXYD domain containing ion transport regulator 3)
- GALNT6 (polypeptide N-acetylgalactosaminyltransferase 6)
- GPX3 (glutathione peroxidase 3)
- HEY1 (hes related family bHLH transcription factor with YRPW motif 1)
- ID4 (inhibitor of DNA binding 4)
- IL13RA2 (interleukin 13 receptor subunit alpha 2)
- INHBA (inhibin subunit beta A)
- ITGA4 (integrin subunit alpha 4)
- JAM3 (junctional adhesion molecule 3)
- LCN2 (lipocalin 2)
- LEF1 (lymphoid enhancer binding factor 1)
- LGALS1 (galectin 1)
- LIPG (lipase G, endothelial type)
- LTBP1 (latent transforming growth factor beta binding protein 1)
- MAN2A1 (mannosidase alpha class 2A member 1)
- MFAP2 (microfibril associated protein 2)
- MGP (matrix Gla protein)
- MINPP1 (multiple inositol-polyphosphate phosphatase 1)
- MMP7 (matrix metallopeptidase 7)
- NRIP1 (nuclear receptor interacting protein 1)
- OLFM4 (olfactomedin 4)
- PDZK1 (PDZ domain containing 1)
- PIK3R1 (phosphoinositide-3-kinase regulatory subunit 1)
- PODXL (podocalyxin like)
- POSTN (periostin)
- PRDX2 (peroxiredoxin 2)
- PTN (pleiotrophin)
- QPCT (glutaminyl-peptide cyclotransferase)
- RASGRP1 (RAS guanyl releasing protein 1)
- RHOBTB3 (Rho related BTB domain containing 3)
- ROBO1 (roundabout guidance receptor 1)
- S100P (S100 calcium binding protein P)
- SATB2 (SATB homeobox 2)
- SERINC3 (serine incorporator 3)
- SORL1 (sortilin related receptor 1)
- SPINK1 (serine peptidase inhibitor Kazal type 1)
- STC1 (stanniocalcin 1)
- TCEAL4 (transcription elongation factor A like 4)
- TCN1 (transcobalamin 1)
- TFF1 (trefoil factor 1)
- TIMP2 (TIMP metallopeptidase inhibitor 2)
- TMEM158 (transmembrane protein 158)
- TMEM47 (transmembrane protein 47)
- TMSB15A (thymosin beta 15A)
- TPBG (trophoblast glycoprotein)
- TRH (thyrotropin releasing hormone)
- USP7 (ubiquitin specific peptidase 7)
- VAT1 (vesicle amine transport 1)
- VCAN (versican)
- WLS (Wnt ligand secretion mediator)
- ZFP36L2 (ZFP36 like 2 zinc finger CCCH-type)

Down-regulated or lower (43):
- H1-2 (H1.2 linker histone, cluster member)
- IGHM (immunoglobulin heavy constant mu)
- CCL2 (C-C motif chemokine ligand 2)
- L1CAM (L1 cell adhesion molecule)
- RARRES1 (retinoic acid receptor responder 1)
- HOXB6 (homeobox B6)
- KRT7 (keratin 7)
- CSTA (cystatin A)
- LIMCH1 (LIM and calponin homology domains 1)
- LDLR (low density lipoprotein receptor)
- DCLK1 (doublecortin like kinase 1)
- CAPN1 (calpain 1)
- CXCL11 (C-X-C motif chemokine ligand 11)
- CXCL9 (C-X-C motif chemokine ligand 9)
- CAMK2G (calcium/calmodulin dependent protein kinase II gamma)
- SLC43A3 (solute carrier family 43 member 3)
- FOLR1 (folate receptor alpha)
- TFRC (transferrin receptor)
- TIMM17B (translocase of inner mitochondrial membrane 17B)
- MTARC2 (mitochondrial amidoxime reducing component 2)
- CMAHP (cytidine monophospho-N-acetylneuraminic acid hydroxylase, pseudogene)
- KRT17 (keratin 17)
- MUC1 (mucin 1, cell surface associated)
- TOP2A (DNA topoisomerase II alpha)
- TCL1A (TCL1 family AKT coactivator A)
- NVL (nuclear VCP like)
- ARHGAP29 (Rho GTPase activating protein 29)
- IL2RA (interleukin 2 receptor subunit alpha)
- ECT2 (epithelial cell transforming 2)
- MBNL1 (muscleblind like splicing regulator 1)
- USP13 (ubiquitin specific peptidase 13)
- IGFBP2 (insulin like growth factor binding protein 2)
- SFTPB (surfactant protein B)
- FNTA (farnesyltransferase, CAAX box, subunit alpha)
- HERPUD1 (homocysteine inducible ER protein with ubiquitin like domain 1)
- ADI1 (acireductone dioxygenase 1)
- CTSH (cathepsin H)
- ANXA3 (annexin A3)
- GPRC5A (G protein-coupled receptor class C group 5 member A)
- KIF14 (kinesin family member 14)
- DNAJC6 (DnaJ heat shock protein family (Hsp40) member C6)
- PCCB (propionyl-CoA carboxylase subunit beta)
- DEGS1 (delta 4-desaturase, sphingolipid 1)
